CPC006 PC3 24H-7b-cis-10.0
Homo sapiens, Enrichr library LINCS L1000 Chem Pert

Set type: genes differentially expressed after treatment with a drug or compound
Resource: https://clue.io/

Up-regulated or higher (73):
- HFE (homeostatic iron regulator)
- LAP3 (leucine aminopeptidase 3)
- FPGS (folylpolyglutamate synthase)
- ATG9A (autophagy related 9A)
- ATP6V0C (ATPase H+ transporting V0 subunit c)
- BCL10 (BCL10 immune signaling adaptor)
- DUSP22 (dual specificity phosphatase 22)
- ZNF148 (zinc finger protein 148)
- ADH5 (alcohol dehydrogenase 5 (class III), chi polypeptide)
- CASKIN2 (CASK interacting protein 2)
- SPAG7 (sperm associated antigen 7)
- ZNF10 (zinc finger protein 10)
- APMAP (adipocyte plasma membrane associated protein)
- NRG1 (neuregulin 1)
- CLN3 (CLN3 lysosomal/endosomal transmembrane protein, battenin)
- AASS (aminoadipate-semialdehyde synthase)
- RAD51C (RAD51 paralog C)
- CREB3L1 (cAMP responsive element binding protein 3 like 1)
- ANKRD12 (ankyrin repeat domain 12)
- ACO2 (aconitase 2)
- FOXM1 (forkhead box M1)
- ACOX3 (acyl-CoA oxidase 3, pristanoyl)
- IFT81 (intraflagellar transport 81)
- IGF1R (insulin like growth factor 1 receptor)
- CLCNKB (chloride voltage-gated channel Kb)
- JAG2 (jagged canonical Notch ligand 2)
- DPYSL3 (dihydropyrimidinase like 3)
- AKTIP (AKT interacting protein)
- REEP5 (receptor accessory protein 5)
- CALY (calcyon neuron specific vesicular protein)
- GCLC (glutamate-cysteine ligase catalytic subunit)
- CYP2R1 (cytochrome P450 family 2 subfamily R member 1)
- ISG20L2 (interferon stimulated exonuclease gene 20 like 2)
- FUT1 (fucosyltransferase 1 (H blood group))
- EP300 (EP300 lysine acetyltransferase)
- LIMK1 (LIM domain kinase 1)
- TMEM97 (transmembrane protein 97)
- TG (thyroglobulin)
- ABCA1 (ATP binding cassette subfamily A member 1)
- PMM2 (phosphomannomutase 2)
- IGHM (immunoglobulin heavy constant mu)
- ESR1 (estrogen receptor 1)
- APOE (apolipoprotein E)
- SMC1A (structural maintenance of chromosomes 1A)
- CD81 (CD81 molecule)
- MARS1 (methionyl-tRNA synthetase 1)
- RELB (RELB proto-oncogene, NF-kB subunit)
- POLD4 (DNA polymerase delta 4, accessory subunit)
- ALDH1A3 (aldehyde dehydrogenase 1 family member A3)
- BRD3OS (BRD3 opposite strand)
- CCL17 (C-C motif chemokine ligand 17)
- DDX4 (DEAD-box helicase 4)
- YME1L1 (YME1 like 1 ATPase)
- NPY4R (neuropeptide Y receptor Y4)
- CNTNAP2 (contactin associated protein 2)
- GAPDH (glyceraldehyde-3-phosphate dehydrogenase)
- GLRA3 (glycine receptor alpha 3)
- PTK2B (protein tyrosine kinase 2 beta)
- DICER1 (dicer 1, ribonuclease III)
- NNT (nicotinamide nucleotide transhydrogenase)
- HLA-DRA (major histocompatibility complex, class II, DR alpha)
- IL16 (interleukin 16)
- RAD50 (RAD50 double strand break repair protein)
- IGFBP1 (insulin like growth factor binding protein 1)
- TAF1A (TATA-box binding protein associated factor, RNA polymerase I subunit A)
- IPO7 (importin 7)
- AP3S2 (adaptor related protein complex 3 subunit sigma 2)
- CHAC1 (ChaC glutathione specific gamma-glutamylcyclotransferase 1)
- KRT19P2 (keratin 19 pseudogene 2)
- PTMA (prothymosin alpha)
- SLC27A3 (solute carrier family 27 member 3)
- DBI (diazepam binding inhibitor, acyl-CoA binding protein)
- LMO4 (LIM domain only 4)

Down-regulated or lower (39):
ADAM5, AMH, ANXA2, ANXA5, ARF1, ASB1, ATN1, B4GALT7, BTN3A1, CD86, CDC14A, CDC16, CDKL5, COA1, CPNE1, DDX6, DEGS1, DHRS2, DHX34, FKBP15, GAP43, GFI1B, GRK3, HADHB, KIFBP,
LRRC41, MSH6, NAXD, NENF, NIBAN1, NTRK2, PRUNE1, SCRN1, SLC5A6, STAT5B, TACC2, TARBP1, TMEM106C, WASF3
